Organism: Homo sapiens
Source: Harmonizome dataset LINCS L1000 CMAP Chemical Perturbation Consensus Signatures
Set type: small molecule perturbation
Association: gene-small molecule associations by differential expression of gene following small molecule perturbation
Measurement: gene expression by L1000 assay

Increased expression (248):
TYROBP, REEP2, CTSW, MVB12B, UQCR10, NPRL2, BLM, SULT4A1, GID8, ISG15, PSPN, HOXD13, CNNM4, CEBPA, SRRD, PITX3, LDB3, AHCY, CCNT1, LGALS3, MCAT, POLR2L, GNLY, CSF1R, IFI6,
TXN2, DES, APOC2, RSAD2, OAS1, NUBP2, HMGXB3, ATOX1, NDUFA9, RPS28, ZMAT5, POP7, POLR1D, H1-3, EFR3A, PRR34, REG1A, SKP2, MED9, SNAP29, FCER1G, SETD3, SP110, MRPL40, ATAD2,
JPT1, ANGPT4, EXO1, GCAT, PDLIM3, SNX10, HERC5, CHCHD7, TNFRSF11A, SEMA6C, ALK, TIMM10, CDHR2, FXYD1, MYL1, PPP2R5D, VAMP5, LOC283683, ZDHHC14, KIR2DS4, TECR, EMC9, FNDC4, ORC5, TRIM36,
ACTR5, CACNG1, NDUFB8, PPY, PLN, ECE2, TCP10L, XPO4, LONRF3, ACOT8, NPY, MAP2K3, BCAS1, MSRB1, KIR3DL3, NACAD, ASNSD1, ALOX15B, MX1, EPHA4, SPIB, IL1RAP, PPFIA3, LMAN2L, AP3S1,
IFIT1, REG1B, MYBPC1, WRAP53, C1QTNF3, ABCB9, TK1, DSCC1, PRDM12, ALPG, NCAPD3, PRPF6, PHYHIP, LYL1, SEC14L5, CTNNBIP1, SNRNP25, OLA1, SCNM1, GLB1L2, PNMA2, RORA, SMPD2, TRAPPC4, MRPS11,
RPS6KA1, SGTA, SLC6A12, TGFA, H2BC13, EPCIP, IGSF1, OSGIN1, GNB1L, UGT2A3, BBLN, MYL3, CDK5RAP1, SHROOM2, FAM90A1, GUK1, SEPTIN6, TFB1M, CNP, FAM162A, RIGI, SPATA6, TPMT, ATOH1, STIMATE,
POU3F1, GPR153, SLC16A3, ANGPTL4, SOSTDC1, NEDD8, TTC38, EOLA1, ASMTL, CAV3, NTNG1, EOLA2, TMEM158, YTHDF1, RAD54B, DNAH17, KPNA2, EPS15L1, NR2E1, SYNDIG1, MAPK11, POLG2, CD101, CCL5, ZNF771,
GNA12, GPR32, ADAMTS13, MED18, PIN4, TOP1, TMED3, ACSBG1, CYP46A1, CENPM, HTR6, NINJ2, SLC45A2, CHPT1, NCAPH2, CENPA, BBS4, VWA5A, FGD6, ARSF, MIPEP, NOSIP, ARMC7, CRYBB2, GALR3,
AKR7A2, AIF1, COL8A2, CHST12, HCK, TXNRD2, FBXO2, PRF1, P2RX2, RAMP1, GRK3, GALNT3, MKI67, C19orf53, LCP1, SLC29A3, IFI27, DYNLRB1, SLC25A12, DUSP26, EMP2, PTDSS2, CPVL, SPTB, HABP4,
RBM38, AMOT, RALGAPB, BIK, MRPL39, MAGEB2, PDPK1, RGS19, ENDOD1, TGFB2, ARR3, ZC3H3, SPAG11B, USP18, ATG9A, IFIH1, ATG16L1, BCL7A, H2AC18, KIF1A, NTRK3, HMMR, RNF103

Decreased expression (213):
RBM6, CLASRP, CTCF, RGL2, ABCF1, RBM5, DENND4B, HNRNPH3, IVNS1ABP, SRSF4, GTF2H4, HNRNPDL, SRRM2, POU2AF1, NEAT1, NUCKS1, NCBP3, STAT6, KAT5, LUC7L, MTHFSD, TNFAIP1, CLK2, OARD1, MBTPS1,
PAFAH1B1, UBA5, PEX19, CRTAP, C14orf93, WDR6, MYC, CCNI, PBX2P1, PEA15, MCM2, IBTK, GRAMD2B, CBX1, VPS52, ADH7, CYTIP, EMSY, LUC7L2, TXLNA, CTC1, PHACTR2, DDAH2, PDS5A, FTSJ1,
TGOLN2, NF1, PMF1, RMND5B, ZNF638, TCP11L1, TCERG1, FLOT1, BAZ2B, BHLHE40, FAM149B1, ZDHHC17, SPG11, SON, DNASE1L1, GALNT7, NKTR, UFC1, VCPKMT, MAN2C1, RBM26, RPAP3, TCF12, AQP6, RBM23,
RAB28, EYA2, XBP1, EWSR1, CBS, LAX1, FNBP4, PTPN2, ZNF146, SENP6, VGLL3, GSDME, TAB2, HNRNPU, SLC2A3, HSP90B1, GTPBP2, GANAB, MID1IP1, CPSF7, IL21, PHC1, SPRR3, GOLGA3, BRD7,
PAPPA, TRAF1, LEPR, ADAMTSL4, SCMH1, NUCB2, ARHGEF2, U2SURP, SUPT7L, TSC22D1, RING1, BBIP1, SLC25A21, HDGF, MED1, ENOSF1, ARID5B, TPR, GNPDA1, CYP2C19, SENP3, RUFY1, ACADVL, GRB14, GATAD1,
BLTP1, SERPINH1, ABCC10, SCAF8, PGGHG, SLC29A2, LRP12, MSL2, PIGO, TNPO3, SREK1, TSR1, ANP32E, SEC63, TRAF5, METTL25B, CHMP7, TRIM44, EML2, BTN2A1, NFKB1, TRIP6, PLEKHA6, RAD23B, BICRAL,
SPAG7, ANP32B, NAB1, ALX1, PLXNB1, DNAJC13, ARGLU1, HSPA5, SLC24A1, PATZ1, S100A2, NMT1, MUC1, FBXL5, SMC3, UIMC1, POGK, CDK5RAP3, HMGCL, TNS2, VOPP1, SHMT2, CCDC68, MLLT11, TRMT5,
SELL, RPL6, PLEKHS1, DHX38, PRCP, CCKAR, DSP, GABBR1, DOCK10, STATH, NASP, SAGE1, MECOM, SEC14L1, ERO1A, PPP2CB, CYREN, HMGN4, ING2, DPP3, INPPL1, GOLGA4, FUS, DYRK1A, DHX9,
LARP7, SEMA3C, GP6, FKBP10, GABBR2, SLC4A2, NEMF, TNIP3, ARFIP1, EIF4A2, SUPT20H, TIMELESS, CTAGE9

Set: BRD-K49908787
